Gene set: CRCGN014_HEPG2_3H:M23
Species: Homo sapiens
Database: Harmonizome dataset Carcinogenome Chemical Perturbation Carcinogenicity Signatures
Description: vorinostat 2.5 um perturbation at 3 h in HEPG2 (Carcinogenome)
Set type: small molecule perturbation
Association: gene-small molecule perturbation associations by differential expression of gene following small molecule perturbation
Measurement: gene expression by L1000 assay

Increased expression (108):
- CGRRF1 (cell growth regulator with ring finger domain 1)
- TBPL1 (TATA-box binding protein like 1)
- PRKCD (protein kinase C delta)
- CHMP6 (charged multivesicular body protein 6)
- HERC6 (HECT and RLD domain containing E3 ubiquitin protein ligase family member 6)
- FOXO4 (forkhead box O4)
- ABCC5 (ATP binding cassette subfamily C member 5)
- CCND3 (cyclin D3)
- ALAS1 (5'-aminolevulinate synthase 1)
- HSPA1A (heat shock protein family A (Hsp70) member 1A)
- MAP7 (microtubule associated protein 7)
- UBE2L6 (ubiquitin conjugating enzyme E2 L6)
- PLA2G15 (phospholipase A2 group XV)
- CDK7 (cyclin dependent kinase 7)
- GNAI2 (G protein subunit alpha i2)
- PLCB3 (phospholipase C beta 3)
- ALDOC (aldolase, fructose-bisphosphate C)
- PTPN1 (protein tyrosine phosphatase non-receptor type 1)
- USP6NL (USP6 N-terminal like)
- GLRX (glutaredoxin)
- BAX (BCL2 associated X, apoptosis regulator)
- RPS6KA1 (ribosomal protein S6 kinase A1)
- DIPK1A (divergent protein kinase domain 1A)
- STX1A (syntaxin 1A)
- CEBPZ (CCAAT enhancer binding protein zeta)
- CIAO3 (cytosolic iron-sulfur assembly component 3)
- BLCAP (BLCAP apoptosis inducing factor)
- TRAK2 (trafficking kinesin protein 2)
- ST3GAL5 (ST3 beta-galactoside alpha-2,3-sialyltransferase 5)
- CDC25B (cell division cycle 25B)
- INPP4B (inositol polyphosphate-4-phosphatase type II B)
- BAG3 (BAG cochaperone 3)
- DNAJB1 (DnaJ heat shock protein family (Hsp40) member B1)
- RND1 (Rho family GTPase 1)
- TCEA2 (transcription elongation factor A2)
- CORO1A (coronin 1A)
- P4HTM (prolyl 4-hydroxylase, transmembrane)
- CXCL2 (C-X-C motif chemokine ligand 2)
- SLC2A6 (solute carrier family 2 member 6)
- CHUK (component of inhibitor of nuclear factor kappa B kinase complex)
- TXNL4B (thioredoxin like 4B)
- MCOLN1 (mucolipin TRP cation channel 1)
- MVP (major vault protein)
- SLC27A3 (solute carrier family 27 member 3)
- PHKA1 (phosphorylase kinase regulatory subunit alpha 1)
- POLG2 (DNA polymerase gamma 2, accessory subunit)
- ICAM1 (intercellular adhesion molecule 1)
- FGD6 (FYVE, RhoGEF and PH domain containing 6)
- UBE2A (ubiquitin conjugating enzyme E2 A)
- NCOA3 (nuclear receptor coactivator 3)
- ZDHHC6 (zDHHC palmitoyltransferase 6)
- LIMA1 (LIM domain and actin binding 1)
- LBR (lamin B receptor)
- LRP10 (LDL receptor related protein 10)
- ARFIP2 (ARF interacting protein 2)
- EPHA3 (EPH receptor A3)
- CYP21A2 (cytochrome P450 family 21 subfamily A member 2)
- HMG20B (high mobility group 20B)
- GPR137B (G protein-coupled receptor 137B)
- PLS1 (plastin 1)
- CYTH1 (cytohesin 1)
- MNAT1 (MNAT1 component of CDK activating kinase)
- ACOT8 (acyl-CoA thioesterase 8)
- BNIP3L (BCL2 interacting protein 3 like)
- ASTN1 (astrotactin 1)
- DMAP1 (DNA methyltransferase 1 associated protein 1)
- YPEL5 (yippee like 5)
- HPS5 (HPS5 biogenesis of lysosomal organelles complex 2 subunit 2)
- ROGDI (rogdi atypical leucine zipper)
- TMEM50A (transmembrane protein 50A)
- DEF8 (differentially expressed in FDCP 8 homolog)
- PSRC1 (proline and serine rich coiled-coil 1)
- PPY (pancreatic polypeptide)
- HSPA1B (heat shock protein family A (Hsp70) member 1B)
- LOC127933115 (uncharacterized LOC127933115)
- AVPI1 (arginine vasopressin induced 1)
- NPDC1 (neural proliferation, differentiation and control 1)
- IFIT1 (interferon induced protein with tetratricopeptide repeats 1)
- RWDD1 (RWD domain containing 1)
- IFT57 (intraflagellar transport 57)
- FBP1 (fructose-bisphosphatase 1)
- IGSF6 (immunoglobulin superfamily member 6)
- VAMP8 (vesicle associated membrane protein 8)
- FZD7 (frizzled class receptor 7)
- GPN3 (GPN-loop GTPase 3)
- TFEC (transcription factor EC)
- GRN (granulin precursor)
- LXN (latexin)
- IFI27 (interferon alpha inducible protein 27)
- SLC31A1 (solute carrier family 31 member 1)
- ULBP2 (UL16 binding protein 2)
- ADGRG1 (adhesion G protein-coupled receptor G1)
- ZFP36 (ZFP36 zinc finger CCCH-type)
- CASP3 (caspase 3)
- MYBL1 (MYB proto-oncogene like 1)
- ARL3 (ARF like GTPase 3)
- TAOK3 (TAO kinase 3)
- SLC25A44 (solute carrier family 25 member 44)
- RNF5 (ring finger protein 5)
- LSR (lipolysis stimulated lipoprotein receptor)
- RMC1 (regulator of MON1-CCZ1)
- DHX29 (DExH-box helicase 29)
- FAM117A (family with sequence similarity 117 member A)
- ABHD6 (abhydrolase domain containing 6, acylglycerol lipase)
- CYP27B1 (cytochrome P450 family 27 subfamily B member 1)
- COG2 (component of oligomeric golgi complex 2)
- DDIT4 (DNA damage inducible transcript 4)
- KATNIP (katanin interacting protein)

Decreased expression (117):
- KEAP1 (kelch like ECH associated protein 1)
- CD320 (CD320 molecule)
- IARS2 (isoleucyl-tRNA synthetase 2, mitochondrial)
- ISOC1 (isochorismatase domain containing 1)
- C2CD5 (C2 calcium dependent domain containing 5)
- RPP38 (ribonuclease P/MRP subunit p38)
- SUV39H1 (SUV39H1 histone lysine methyltransferase)
- MYC (MYC proto-oncogene, bHLH transcription factor)
- TCERG1 (transcription elongation regulator 1)
- SPAG4 (sperm associated antigen 4)
- GRWD1 (glutamate rich WD repeat containing 1)
- SLC35F2 (solute carrier family 35 member F2)
- OXA1L (OXA1L mitochondrial inner membrane insertase)
- TLCD3A (TLC domain containing 3A)
- FOSL1 (FOS like 1, AP-1 transcription factor subunit)
- CCNB1 (cyclin B1)
- TRIB3 (tribbles pseudokinase 3)
- ARID5B (AT-rich interaction domain 5B)
- TIMM9 (translocase of inner mitochondrial membrane 9)
- YTHDF1 (YTH N6-methyladenosine RNA binding protein F1)
- MAPK13 (mitogen-activated protein kinase 13)
- CDKN1B (cyclin dependent kinase inhibitor 1B)
- HSD17B11 (hydroxysteroid 17-beta dehydrogenase 11)
- SLC25A13 (solute carrier family 25 member 13)
- FAT1 (FAT atypical cadherin 1)
- PUF60 (poly(U) binding splicing factor 60)
- UBE2E3 (ubiquitin conjugating enzyme E2 E3)
- PGM1 (phosphoglucomutase 1)
- PCNA (proliferating cell nuclear antigen)
- TEAD4 (TEA domain transcription factor 4)
- NFKBIA (NFKB inhibitor alpha)
- MTA1 (metastasis associated 1)
- RFC2 (replication factor C subunit 2)
- NUP85 (nucleoporin 85)
- SUMO4 (small ubiquitin like modifier 4)
- ZNF586 (zinc finger protein 586)
- ETFB (electron transfer flavoprotein subunit beta)
- MRPS7 (mitochondrial ribosomal protein S7)
- MAPK1IP1L (mitogen-activated protein kinase 1 interacting protein 1 like)
- LAMC1 (laminin subunit gamma 1)
- DNM1L (dynamin 1L)
- PLK1 (polo like kinase 1)
- SP3 (Sp3 transcription factor)
- TMEM109 (transmembrane protein 109)
- PSMD10 (proteasome 26S subunit, non-ATPase 10)
- ST6GALNAC2 (ST6 N-acetylgalactosaminide alpha-2,6-sialyltransferase 2)
- KCNE2 (potassium voltage-gated channel subfamily E regulatory subunit 2)
- MRPL58 (mitochondrial ribosomal protein L58)
- BIRC2 (baculoviral IAP repeat containing 2)
- DNTTIP2 (deoxynucleotidyltransferase terminal interacting protein 2)
- IL4R (interleukin 4 receptor)
- MYO19 (myosin XIX)
- NUP62 (nucleoporin 62)
- TRAPPC3 (trafficking protein particle complex subunit 3)
- NSMAF (neutral sphingomyelinase activation associated factor)
- YARS2 (tyrosyl-tRNA synthetase 2)
- GNAS (GNAS complex locus)
- SINHCAF (SIN3-HDAC complex associated factor)
- CMAS (cytidine monophosphate N-acetylneuraminic acid synthetase)
- STAMBP (STAM binding protein)
- NUP153 (nucleoporin 153)
- TRIM13 (tripartite motif containing 13)
- SNRPA (small nuclear ribonucleoprotein polypeptide A)
- POLE2 (DNA polymerase epsilon 2, accessory subunit)
- RAB11FIP2 (RAB11 family interacting protein 2)
- CASC3 (CASC3 exon junction complex subunit)
- RAP1GAP (RAP1 GTPase activating protein)
- MRPS2 (mitochondrial ribosomal protein S2)
- CTCF (CCCTC-binding factor)
- RRAGA (Ras related GTP binding A)
- TMED1 (transmembrane p24 trafficking protein 1)
- MAP3K4 (mitogen-activated protein kinase kinase kinase 4)
- ABL1 (ABL proto-oncogene 1, non-receptor tyrosine kinase)
- TGFBR2 (transforming growth factor beta receptor 2)
- UBE2C (ubiquitin conjugating enzyme E2 C)
- MRM3 (mitochondrial rRNA methyltransferase 3)
- SRSF4 (serine and arginine rich splicing factor 4)
- ANAPC1 (anaphase promoting complex subunit 1)
- PPCS (phosphopantothenoylcysteine synthetase)
- YTHDF2 (YTH N6-methyladenosine RNA binding protein F2)
- FOXJ2 (forkhead box J2)
- RESF1 (retroelement silencing factor 1)
- ALG8 (ALG8 alpha-1,3-glucosyltransferase)
- LSM6 (LSM6 homolog, U6 small nuclear RNA and mRNA degradation associated)
- SREK1 (splicing regulatory glutamic acid and lysine rich protein 1)
- CPNE2 (copine 2)
- NFE2L2 (NFE2 like bZIP transcription factor 2)
- PROS1 (protein S)
- PEF1 (penta-EF-hand domain containing 1)
- DCAF16 (DDB1 and CUL4 associated factor 16)
- NID1 (nidogen 1)
- SENP6 (SUMO specific peptidase 6)
- ANKRD10 (ankyrin repeat domain 10)
- MRPS18B (mitochondrial ribosomal protein S18B)
- ASGR1 (asialoglycoprotein receptor 1)
- RELN (reelin)
- GPHN (gephyrin)
- CLASRP (CLK4 associating serine/arginine rich protein)
- ASGR2 (asialoglycoprotein receptor 2)
- TMEM39B (transmembrane protein 39B)
- NOL11 (nucleolar protein 11)
- TRAP1 (TNF receptor associated protein 1)
- MAPK6 (mitogen-activated protein kinase 6)
- AMBP (alpha-1-microglobulin/bikunin precursor)
- ERC2 (ELKS/RAB6-interacting/CAST family member 2)
- CCNA2 (cyclin A2)
- FAM193A (family with sequence similarity 193 member A)
- MBNL3 (muscleblind like splicing regulator 3)
- PPP1R17 (protein phosphatase 1 regulatory subunit 17)
- ANP32B (acidic nuclear phosphoprotein 32 family member B)
- NEK3 (NIMA related kinase 3)
- CCKBR (cholecystokinin B receptor)
- FGFR4 (fibroblast growth factor receptor 4)
- EGF (epidermal growth factor)
- CRELD2 (CRELD disulfide isomerase 2)
- KLHL9 (kelch like family member 9)
- AMPH (amphiphysin)
